# cisplatin DB00515 mouse GSE6206 sample 3412

Organism: Mus musculus
Source: Enrichr library Drug Perturbations from GEO
Set type: genes differentially expressed after treatment with a drug or compound
Resource: http://www.ncbi.nlm.nih.gov/geo/

Up-regulated or higher (279):
Abhd4, Ackr3, Adh5, Ahcy, Akirin1, Akr1b8, Alyref, Amd1, Ampd2, Anxa8, Aprt, Areg, Arl4c, Arl6ip1, Arln, Bax, Brix1, Bscl2, Btg1, Btg2, C78339, Cad, Carhsp1, Cav2, Cbfb,
Ccne2, Ccng1, Cd14, Cd24a, Cdc20, Cdk1, Cdk9, Cdkn1a, Cdt1, Cgref1, Ckap2, Cks2, Cox4i1, Cox7a2, Crip1, Crip2, Cryab, Cstb, Dcaf4, Dcxr, Ddit4, Ddit4l, Ddx3x, Degs1, Dek,
Depdc7, Dnajb1, Dnajb9, Dnajc9, Dusp1, E430024C06RIK, Ecm1, Eef1a1, Egr1, Ei24, Eif2s3x, Eif4a3, Eif5, Emp3, Enc1, Eola1, Ereg, Ero1a, Fah, Fam111a, Fam162a, Fam216a, Fen1, Fos, Fosl1,
Fth1, Fxyd5, Gar1, Rgs16, Gfer, Cycs, Gm10335, Gm13363, Gm5805, Gm6402, Gm8225, Gnl3, Gpn3, Gpx1, Gsto1, Gtse1, H19, H2az1, H3f3a, H3f3b, Hint1, Hmga1b, Hmgb2, Hmgb3, Hmgn1,
Hmgn2-ps1, Hprt1, Hsp90aa1, Hspa1a, Hspa1b, Icam1, Id1, Ier2, Ier3, Ifi202b, Ifi30, Ifitm2, Ifitm3, Ifrd1, Il1rl1, Impdh2, Jun, Junb, Klf4, Klhl22, Ldhb, Ldlrap1, Llph, LOC100044627, LOC100503055,
LOC100504949, LOC630855, Magoh, Mak16, Malat1, Man2b1, Marcksl1, Mat2a, Mcm2, Mcm3, Mcm4, Mcm6, Mcm7, Mdm2, Mgp, Mif, Mknk2, Msh6, Ndufb6, Ndufc2, Neat1, Nfkbia, Ninj1, Nop10, Npc2,
Nr4a1, Odc1, Orc6, Oser1, Pa2g4, Pcna, Perp, Pigf, Pgrmc1, Phf5a, Phlda1, Phlda3, Plagl1, Pltp, Pmaip1, Pml, Pmm1, Pnp, Pnp2, Rpa2, Pom121, Ppp1r15a, Ppp2r5d, Prim1, Procr,
Prpf8, Prps1, Psmd2, Ptgr1, Ptgs2, Ptma, Ptp4a3, Pttg1, Pwp1, Rack1, Ranbp1, Rbbp4, Rbm38, Rbm43, Rela, Rfwd3, Rnase4, Rnps1, Rpa1, Rpl13, Rpl13a, Rpl17-ps10, Rpl19, Rpl23, Rpl23a,
Rpl26, Rpl27a, Rpl28, Rpl31-ps17, Rpl35a, Rpl36a, Rpl4, Rpl8, Rprm, Rps11, Rps15, Rps16-ps2, Rps17, Rps18-ps6, Rps2, Rps23, Rps27a, Rps27l, Rps27rt, Rps28, Rps29, Rps3, Rps3a1, Rps5, Rps6-ps4,
Rrm2, S100a4, Sat1, Scand1, Sdc4, Serpinb6a, Serpine2, Sertad1, Sfr1, Siva1, Skic8, Slbp, Slc19a2, Slc25a3, Snhg1, Snrpb, Snrpc, Snrpe, Snrpg, Snu13, Ssna1, Ssrp1, Stmn1, Sytl1, Tcf19,
Tdp2, Tfdp1, Tipin, Tmbim4, Tmem184c, Tmem41a, Tmx1, Tnfrsf12a, Tnfrsf18, Tob1, Trp53inp1, Tuba1b, Ubb-ps, Uba52, Ubxn1, Ugdh, Upf3b, Uqcrb, Usp1, Utp3, Vkorc1, Vnn1, Xist, Rad51, Ypel3,
Zfand2a, Zfp36l1, Zfp385a, Zfp622

Down-regulated or lower (321):
Aars1, Abcg2, Abracl, Acot7, Acta1, Acta2, Actg1, Actg2, Actn1, Actn4, Actr2, Actr3, Adam12, Adam19, Adam9, Ajuba, Akap12, Amotl2, Ank, Ankrd1, Anxa1, Anxa2, Anxa3, Anxa5, Anxa6,
Ap3d1, App, Arf1, Arhgef18, Arl1, Arl5a, Arl6ip5, Arpc4, Asns, Atp2a2, Atp5mc1, Atp5me, Axl, B2m, Bag2, Basp1, BC031181, BC094435, Bcat1, Bex3, Bgn, Cald1, Calr, Calu, Capn2,
Capzb, Cav1, Ccdc80, Ccn1, Ccn2, Ccn4, Ccnd2, Cd200, Cd248, Cd44, Cdc42ep3, Cdh11, Cdh2, Cfl1, Chmp4b, Chst12, Ckb, Clic4, Cltc, Cmpk1, Cnn1, Cnn2, Cnn3, Col11a1, Col12a1,
Col1a1, Col1a2, Col3a1, Col4a1, Col4a2, Col5a1, Col5a2, Col8a1, Cop1, Cpe, Cpne3, Crct1, Crlf1, Csde1, Csf1, Csrp1, Csrp2, Ctnna1, Ctnnd1, Ctsa, Ctsc, Ctsd, Cttn, Cxcl12, Cyb5r1,
Cyb5r3, Dad1, Ddb1, Dlg1, Dpysl3, Dstn, Dync1h1, Efemp2, Eif5a, Enah, Eno1b, Epb41l3, Etfb, Ext1, F2r, F3, Fabp7, Farp1, Fbln2, Fbln5, Fbn1, Fbxw8, Fermt2, Fhl1, Fkbp10,
Fkbp1a, Flna, Flnb, Flnc, Fn1, Fscn1, Fstl1, Gadd45g, Gars1, Gask1b, Ghr, Gjb2, Glipr1, Gm12481, GM20253, Gm4076, Gm8096, Gnb1, Gng11, Gng12, Golim4, Gpc4, Grb10, Grem2, Gsn,
H1f2, H2bc13, H2bc4, Hacd1, Hbegf, Hdlbp, Hmga2, Hsd17b12, Hsp90b1, Hspa5, Hspb1, Hspg2, Htra1, Dap, Iars1, Igfbp2, Igfbp7, Ilk, Inhba, Inpp5a, Iqgap1, Irs1, Itga5, Itgav, Itgb1,
Itgb5, Itm2c, Lasp1, Lce1f, Lce1h, Lclat1, Lox, Loxl1, Loxl2, Loxl3, Lpp, Lrp1, Ltbp2, Manf, Map2k1, Mbnl1, Meg3, Mfap5, Mgll, Mmp2, Mprip, Msn, Mtap, Psap, Mtch1, Myadm,
Myh9, Myl6, Myl9, Myo1c, Nars1, Nckap1, Ndufa3, Nedd4, Niban2, Nid1, Nptn, Nrp1, Nupr1, Id3, Ostc, P3h4, P4hb, Palld, Pappa, Parva, Pawr, Pcolce, Pdcl3, Pdgfc, Pdia5,
Pdlim5, Pdzrn3, Pfn1, Phgdh, Phldb2, Picalm, Pla2g4a, Plac8, Plin2, Plod3, Plpp1, Postn, Ppic, Prnp, Prss23, Cap1, Psmb7, Psmd1, Lars1, Rab2a, Rab7, Rab8a, Rabac1, Rap1gds1, Rbms1,
Rbpms2, Rcn1, Rcn3, Rexo2, Rhoa, Rhob, Rhoq, Rpn2, Rras2, Rrbp1, Rsu1, Rtn4, Samd4, Sars1, Sec23a, Sec24d, Sec61a1, Sec61b, Septin11, Serpine1, Serpinf1, Serpinh1, Sh3kbp1, Slit2, Snx17,
Sparc, Spcs3, Sptan1, Sptbn1, Srp54a, Stt3b, Tagln, Tceal8, Tceal9, Me1, Tecr, Tes, Tgfb1i1, Tgfb3, Thbs1, Thbs2, Timp1, Timp2, Timp3, Tll1, Tln1, Tmsb4x, Tnc, Tnk2, Tpm1,
Tpm2, Trio, Tspan9, Tuba1a, Txndc5, Ubr5, Unc5b, Uqcrh, Uso1, Usp47, Vasp, Vcl, Vti1b, Wdr1, Wls, Wnk1, Wsb2, Xbp1, Yap1, Zyx

Study: GSE6206
